Organism: Homo sapiens
Source: Harmonizome dataset Carcinogenome Chemical Perturbation Carcinogenicity Signatures
Set type: small molecule perturbation
Association: gene-small molecule perturbation associations by differential expression of gene following small molecule perturbation
Measurement: gene expression by L1000 assay

Increased expression (27):
MYLK NOTCH1 NR3C1 SYNE2 CSK PPARG IKZF1 RPL39L PRR15L CIAO3 LCN2 CCL2 NR1H2 TBP P4HTM PAF1 ABCC5 UBQLN2 BLMH NFATC4 KCNK1 HSPA1A CDC45 UFM1 TIAM1
EPN2 RNPS1

Decreased expression (30):
- CDC20 (cell division cycle 20)
- TRIB3 (tribbles pseudokinase 3)
- IARS2 (isoleucyl-tRNA synthetase 2, mitochondrial)
- HSD17B11 (hydroxysteroid 17-beta dehydrogenase 11)
- MRPS2 (mitochondrial ribosomal protein S2)
- ADI1 (acireductone dioxygenase 1)
- GDF15 (growth differentiation factor 15)
- TUBB6 (tubulin beta 6 class V)
- CCDC86 (coiled-coil domain containing 86)
- KDM3A (lysine demethylase 3A)
- PTPRK (protein tyrosine phosphatase receptor type K)
- DHRS7 (dehydrogenase/reductase 7)
- DNAJA3 (DnaJ heat shock protein family (Hsp40) member A3)
- UGDH (UDP-glucose 6-dehydrogenase)
- FBXO7 (F-box protein 7)
- CASP7 (caspase 7)
- COG2 (component of oligomeric golgi complex 2)
- NT5DC2 (5'-nucleotidase domain containing 2)
- ITFG1 (integrin alpha FG-GAP repeat containing 1)
- LDHD (lactate dehydrogenase D)
- CPNE3 (copine 3)
- GNAS (GNAS complex locus)
- SLC7A5 (solute carrier family 7 member 5)
- PDHX (pyruvate dehydrogenase complex component X)
- BLCAP (BLCAP apoptosis inducing factor)
- SLC35F2 (solute carrier family 35 member F2)
- CCNB1 (cyclin B1)
- MVP (major vault protein)
- HMGCS1 (3-hydroxy-3-methylglutaryl-CoA synthase 1)
- MAPK13 (mitogen-activated protein kinase 13)

Set: CRCGN012_HEPG2_24H:F13
adipamide 40.2 um perturbation at 24 h in HEPG2 (Carcinogenome)
